# Biopsies Pre-Treated Acquired Cetuximab GSE84267 1

Organism: Homo sapiens
Source: Enrichr library RNAseq Automatic GEO Signatures Human
Set type: genes differentially expressed between conditions of a GEO RNA-seq study

Up-regulated or higher (250):
ABO, AC002398.9, AC004980.9, AC006978.6, AC007906.1, AC008074.1, AC072052.7, AC074141.1, AC098826.5, AC139103.1, ACYP1, ADAM32, AK3P3, AKAP9, AL023806.1, AMY2B, ANKRD19P, ANKRD26, ANKRD36, ANKRD36B, ANKRD36C, ANO4, AOAH, AQP12A, AQP12B,
ARID3A, ARID4B, ARMCX7P, ATP10B, ATP6V1C2, ATXN3, AVIL, BCAS1, BICDL2, BMP3, BOLA3P3, BRD10, BTBD8, CACNB3, CAPS, CATSPER2, CCDC122, CCDC144A, CCDC171, CCDC183, CCDC88B, CCDC9B, CCNJL, CDHR1, CDK3,
CDKN2A, CDKN2B, CEP290, CH17-472G23.2, CHD9, CHIT1, CHP2, CIRSR, CKB, CLDN15, COL10A1, COL11A1, COL8A1, COMP, COXFA4L3, CPT1B, CRACR2B, CSPG5, CTA-963H5.5, CTD-2583A14.11, CTHRC1, CXCL8, CYP2W1, DAPK2, DCLK3,
DNAL1, DQX1, EDN1, EFNA3, ENO2, ENPP7P4, FAM228B, FAM231D, FBXO15, FOXH1, FRMD1, FXYD3, GCNT3, GIPR, GNRHR2, GOLGA8A, GPCPD1, GPR15LG, GPR160, GRIN2C, GRPR, H4C15, HES2, HHLA1, HOXA13,
HOXA5, HOXA9, HOXD9, ICA1, INHBA, INTU, ISM2, KIAA1328, KPNA5, LGALS9B, LIPH, LPCAT4, LRIT2, LRRC19, LRRK1, LRRN2, LTK, LYPD8, MAB21L3, MAGEB17, MBOAT2, MCOLN2, METRNL, MIPOL1, MMP11,
MMP12, MMP9, MNMIP1, MS4A8, MT3, MTMR11, MTURN, MUC5B, MXD1, N4BP2L2, NEK5, NEMF, NETO2, NHERF4, NOL3, NOXA1, NPDC1, NPIPB15, NPIPP1, NPTX1, NR6A1, NTM, NXPE2, NXPE4, ODF2L,
OPHN1, PATJ, PCDHGA1, PDGFA, PDIA2, PDLIM4, PGM5P2, PIGZ, PLA2R1, PLCB4, PNCK, POM121L7P, POTEH, PPARG, PRR15, PTK6, PTPRR, R3HDML, RALGPS1, RASEF, RCN3, RGS11, RNF186, RP11-124L9.2, RP11-1264N5.1,
RP11-159D12.5, RP11-330M2.4, RP11-379K17.9, RP11-395C3.1, RP11-437B10.1, RP11-466H18.1, RP11-52B19.10, RP11-536C10.3, RP11-723O4.6, RP11-810D13.1, RP4-635E18.9, RP5-1056L3.3, RPAP2, RPL12P25, RPL21P32, RPL3P4, SACK1E, SALL4, SEMA3B, SETD6, SH3GL1P3, SLC22A4, SLC2A3, SLC44A4, SLC6A8,
SNHG28, SPACA4, SPDYE11, SPDYE2, SPDYE2B, SPDYE9, SPECC1L-ADORA2A, SPINK1, SPINK9, SPIRE2, SPMIP10, SPP1, SYCP3, TAS1R3, TBC1D32, TECRL, TLCD2, TMC4, TMEM44, TNFRSF25, TPBG, TRPM6, TSEN2, TSPAN1, TSPAN8,
TSPOAP1, TUFT1, UACA, UPK3BL1, VAV3, VILL, WFDC3, WHRN, WIPF3, WNT11, ZACN, ZDHHC8BP, ZNF292, ZNF320, ZNF385C, ZNF439, ZNF471, ZNF559-ZNF177, ZNF577, ZNF600, ZNF69, ZNF709, ZNF83, ZNF91, ZNG1F

Down-regulated or lower (250):
HSD17B13, LIPC, CUX2, APOH, SERPINA6, LGALS7B, UGT2B15, APOF, HPD, CYP2A6, PEDS1-UBE2V1, GLDC, MAOB, SERPINF1, PPP1R1A, GYS2, UGT3A1, CYP3A4, C7, SCARA5, APOC1P1, MASP2, TAT, HAO2, GSTA2,
C3, CFB, CYP2C18, IGFALS, AQP9, ABCB11, UGT1A4, PAH, DAO, ADH4, AOX1, TFR2, CREB3L3, ITIH2, CYP8B1, ALDH1A1, OGDHL, CFI, SLC25A47, BAAT, PRODH2, HGD, KLF15, FLG, ASGR1,
SERPINF2, ASPDH, GC, PPP1R3C, SERPINA10, RP11-438J1.1, FETUB, UPB1, F9, SERPINA4, ADH1B, TF, CYP2B7P, CIDEB, SRD5A2, ACSL1, SULT2A1, SLC7A2, SLC6A1, PRG4, OTC, CYP2A7, SERPINA5, F11, ITIH1,
RP11-162P23.2, SARDH, ACSM5, ADHFE1, HAL, AMBP, ITIH3, ASGR2, FTCD, DIO1, APOM, RBP5, CPN2, CCL16, GBA3, THRSP, HSD11B1, F12, SLC22A1, HEPN1, SLC22A7, IGF2, A1BG, C8A, CYP2C8,
HPN, KPLCE, AKR1C4, KRT1, GLYATL1, KLKB1, CYP1A2, INHBC, RBP4, TMPRSS6, SLC38A4, APOC2, CALML5, BHMT, BHMT2, DPYS, SERPING1, GHR, MAT1A, SHMT1, AGXT, ETNK2, TTC36, FGL1, AL109923.1,
RGN, CLU, UGT2B7, PLG, AC236040.1, G6PC1, HPR, CYP2C9, CES1, ANGPTL3, AZGP1, CA2, UROC1, CYP4A22, SLC6A12, ABCG5, HSD17B6, UGT2B4, CYP2E1, SLC27A5, AGT, GFRA1, AC255361.1, APOB, C9,
AR, ALDH1L1, SERPIND1, F5, HYAL1, CYP4A11, KNG1, ACOT12, CFH, NR1I3, C8B, C6, C4BPA, HABP2, ALDOB, IGHA1, HPX, AHSG, ACSM2B, DMGDH, UGT2B10, F2, FNDC5, CP, SAA4,
SERPINA7, UGT1A1, PON1, ADH1A, MBL2, CPS1, AKR1D1, C1R, SLC17A2, LPA, ADH6, CPB2, KRTDAP, ABCB4, AADAC, DBH, GAMT, FGA, SLC13A5, CBS, ABCC2, SLC10A1, APOC1, HJV, ANG,
FMO3, PGLYRP2, PIPOX, APOA2, SLC2A2, APOA5, HAO1, ITIH4, KRT2, C4A, LRG1, SERPINC1, CFHR1, HGFAC, PLA2G2A, ACSM2A, AFM, GCGR, HRG, APOC4-APOC2, PROC, IGHA2, VTN, SMOC1, ASPG,
ATP2B2, TTR, TDO2, C8G, ABCG8, SERPINA11, APCS, ALB, PON3, MASP1, GATM, APOA1, ARG1, MTTP, FGB, SPP2, SLC38A3, C5, CDO1, ALDH8A1, C1S, GLYAT, SLC25A18, CFHR5, BCHE

Study: GSE84267
